Organism: Homo sapiens
Source: ChEA3 benchmark signatures
Content: genes that go down after a single transcription factor is knocked out, knocked down or overexpressed (GEO study)

Genes (205):
SPINT2, ATXN3, RPL11, SLC16A1, EDIL3, COL18A1, NLRP2, SET, KRT19, PERP, DSG2, FGFR2, PMAIP1, ADGRL2, LDHB, KRT8, MLEC, ID1, TRIM24, EPAS1, KRT18, IPO5, PPM1B, EPCAM, VCAN,
HMGCS1, ITGA6, CDH11, PABPC1, LUM, OLFML3, PTPRZ1, FGFR1, B3GNT2, RPL7, F11R, RGS5, COL9A3, DDX21, NAV2, SALL4, HSPD1, EIF2S3, COL3A1, DPPA4, BCAT1, KRAS, HSD17B4, TNFRSF21, CADM1,
HAND1, MT-ND6, NAA50, FTL, RPL5, RPL7A, RPS4X, MT-ND4, RPS8, PLS3, SLC2A3, NHERF1, SDC4, UGP2, RPL36AL, DSP, CD9, PHGDH, HNRNPA1, KRT7, CCND2, MMP2, ADAM19, RPL19, CLDN6,
EEF1B2, FN1, MDN1, RPL10A, RPS24, LSM14A, NASP, AZIN1, AP1S2, USO1, CSE1L, L1TD1, MSH6, LARP7, LAPTM4B, EEF2, POU5F1, DACT1, CD24, EEF1G, SESN3, TNC, TMEM64, LRATD2, CALB1,
MT-CO3, NAP1L1, RPS3A, MT-CO1, CTSV, EIF3E, PAICS, CYB5D1, COLEC12, DCLK1, TARS1, CTNND1, EZR, PHC1, RPS2, RPL3, HHLA1, RPSA, SLC2A1, DCP2, SPARC, TRIM71, SERBP1, COL6A3, NLN,
RPL26, RNASE12, DPYSL3, RPS27A, AMD1, ZNF121, MT-ND4L, RESF1, SLC7A2, LRP2, SEPHS1, RPL6, HAS2, CRIPTO, PALM2AKAP2, CECR2, ATP5F1A, SINHCAF, HPGD, MRS2, IVNS1ABP, PTGES3, FTH1, HMGA1, COL1A2,
PTN, MTRNR2L12, RPL13A, GABRP, HSPA9, RPL4, SEMA6A, ABHD12B, PARP1, JARID2, ATP2B1, NR6A1, COL1A1, LRRK1, HAPLN1, PSAT1, RPL9, DHCR24, RPLP0, LIN28A, TPT1, SERINC5, TUBB2B, GJA1, PPP1CB,
USP9X, RAB3B, MCL1, SERPINB9, RPS6, CNTNAP2, NUDT4, LARS1, TGFBI, G3BP1, EEF1A1, NPM1, FNBP1L, FZR1, RPS3, SLC22A5, MT-ATP6, EIF4B, PHLDA1, RCC2, POSTN, HSPA4, SMARCA5, ANKS1A, PDPK1,
IGFBP3, DNMT3B, HSP90AA1, PRTG, COL5A1

Experiment: PAX7 OE H9 HUMAN GSE98976 PROLIFMYOG RNASEQ DOWN
